Organism: Homo sapiens
Source: Enrichr library LINCS L1000 Chem Pert
Set type: genes differentially expressed after treatment with a drug or compound
Resource: https://clue.io/

Up-regulated or higher (77):
- ADAM11 (ADAM metallopeptidase domain 11)
- CAPG (capping actin protein, gelsolin like)
- H2BC8 (H2B clustered histone 8)
- GTF2H3 (general transcription factor IIH subunit 3)
- TCTA (T cell leukemia translocation altered)
- JAG2 (jagged canonical Notch ligand 2)
- MLLT11 (MLLT11 transcription factor 7 cofactor)
- SMNDC1 (survival motor neuron domain containing 1)
- AIRIM (AFG2 interacting ribosome maturation factor)
- PTPRO (protein tyrosine phosphatase receptor type O)
- CCNA2 (cyclin A2)
- ATF4 (activating transcription factor 4)
- DGCR6L (DiGeorge syndrome critical region gene 6 like)
- CAPN1 (calpain 1)
- DST (dystonin)
- FRS2 (fibroblast growth factor receptor substrate 2)
- UBR7 (ubiquitin protein ligase E3 component n-recognin 7)
- MARS1 (methionyl-tRNA synthetase 1)
- EI24 (EI24 autophagy associated transmembrane protein)
- PRCP (prolylcarboxypeptidase)
- CASQ1 (calsequestrin 1)
- HTR5A (5-hydroxytryptamine receptor 5A)
- NVL (nuclear VCP like)
- ISYNA1 (inositol-3-phosphate synthase 1)
- CLASP2 (cytoplasmic linker associated protein 2)
- CDCA4 (cell division cycle associated 4)
- CALD1 (caldesmon 1)
- PRR14 (proline rich 14)
- APOA1 (apolipoprotein A1)
- BIRC2 (baculoviral IAP repeat containing 2)
- DPT (dermatopontin)
- CFH (complement factor H)
- CAV2 (caveolin 2)
- GZMH (granzyme H)
- CASP10 (caspase 10)
- EBP (EBP cholestenol delta-isomerase)
- HCCS (holocytochrome c synthase)
- XK (X-linked Kx blood group antigen, Kell and VPS13A binding protein)
- APOE (apolipoprotein E)
- CLEC4A (C-type lectin domain family 4 member A)
- TP53 (tumor protein p53)
- FDFT1 (farnesyl-diphosphate farnesyltransferase 1)
- ADAMTS7 (ADAM metallopeptidase with thrombospondin type 1 motif 7)
- FUBP1 (far upstream element binding protein 1)
- ASCL3 (achaete-scute family bHLH transcription factor 3)
- ALDH9A1 (aldehyde dehydrogenase 9 family member A1)
- FASTKD2 (FASTK mitochondrial RNA regulator 2)
- GREB1 (growth regulating estrogen receptor binding 1)
- ELP4 (elongator acetyltransferase complex subunit 4)
- RAD50 (RAD50 double strand break repair protein)
- ACO2 (aconitase 2)
- CALU (calumenin)
- TAF1A (TATA-box binding protein associated factor, RNA polymerase I subunit A)
- NPY (neuropeptide Y)
- CAV3 (caveolin 3)
- FERMT2 (FERM domain containing kindlin 2)
- MISP (mitotic spindle positioning)
- CD4 (CD4 molecule)
- DPM2 (dolichyl-phosphate mannosyltransferase subunit 2, regulatory)
- PNP (purine nucleoside phosphorylase)
- HIC2 (HIC ZBTB transcriptional repressor 2)
- ADCYAP1 (adenylate cyclase activating polypeptide 1)
- GOLGA2 (golgin A2)
- LAP3 (leucine aminopeptidase 3)
- PLPBP (pyridoxal phosphate binding protein)
- ETV2 (ETS variant transcription factor 2)
- TRIM13 (tripartite motif containing 13)
- AGK (acylglycerol kinase)
- CEBPD (CCAAT enhancer binding protein delta)
- ATXN2L (ataxin 2 like)
- AP1S1 (adaptor related protein complex 1 subunit sigma 1)
- CLEC16A (C-type lectin domain containing 16A)
- C11orf71 (chromosome 11 open reading frame 71)
- CCKBR (cholecystokinin B receptor)
- RELB (RELB proto-oncogene, NF-kB subunit)
- ARID5B (AT-rich interaction domain 5B)
- INF2 (inverted formin 2)

Down-regulated or lower (107):
ABHD2, ACOT13, ACTA1, ACTB, ACTR5, ADAM5, ALOX12, ALOX12B, AMD1, AMH, ANK3, ANKLE2, ANKRD27, ANXA3, APAF1, APOOL, APPBP2, ARHGDIB, ARL1, ARSB, ASB1, ATP5MJ, ATP6V0A1, BTN3A1, C2CD2,
CCDC33, CCDC40, CD47, CD84, CD86, CDC16, CDH18, CDK10, CDKL5, CENPA, CES3, CIC, CLDN9, COA1, COL4A6, COL5A1, COX7C, CYP2D6, CYP51A1, DAXX, DBN1, DEGS1, DSCC1, DUSP3, ECEL1,
EGFR, EIF4G1, ELMO1, ETF1, FAM215A, FERMT2, FGD1, FGF18, FKBP15, FOLH1, FRAT1, FRAT2, FUBP1, FXYD3, GABRG2, GFI1B, GK, GNAS, GNB3, GPATCH3, GPLD1, GPR25, GPX7, GRID2, GRK3,
GTF2A1, GTPBP4, GUCA2B, GUCY1A2, H2AC8, H2AZ2, H2BC5, HAMP, HROB, ITGB5, LAGE3, LSR, MBNL2, MYL9, NOP14-AS1, NUSAP1, OXCT1, PAFAH1B3, PRUNE1, PSME2, PTPRC, PUM2, RNMT, RPN1, SACK1E,
SNCA, STAT5B, TFDP1, TIMM17B, TRIB3, WASF3, ZC2HC1C

Gene set: CPC017 MCF7 24H-wortmannin-10.0
